Organism: Rattus norvegicus
Source: Enrichr library DrugMatrix
Set type: genes differentially expressed in rat or human cells and tissues after a compound
Resource: https://ntp.niehs.nih.gov/drugmatrix/

Up-regulated or higher (273):
Nedd4l, Txnip, Cd63, Plbd2, C1qc, Sypl1, Papss1, Sae1, Smim14, Spon1, Cops4, Decr1, Ywhah, Dhtkd1, Ldhal1, Acadl, Spcs3, Ccng1, Nptxr, Araf, Fat1, Golga7, Csde1, Ldha, Anapc5,
Mepce, Ei24, Plpp3, Etnk1, Slc45a3, Pgap6, Selenop, Vps51, Ctsf, Tsen34, Hmga2, Mmp2, Clp1, Rab29, Rpl23, Adtrp, Adora3, Sdcbp, Depp1, Ibsp, Gstt3, Gucy1b2, Adh1c, Tmem252, Mdh2,
Picalm, Dis3l, Pnrc2, Serp1, Dynll2, Cfl1, Atp6ap2, Acaa2, Tomm22, Abt1, Imp4, Ciao2b, Jun, Slc25a30, Tspan3, Chmp5, Gclm, Cox5a, Ca2, Mgat3, Fhl1, Ctbp1, Rfng, Ankrd13c, Cnn3,
Atp5mc2, Uqcrc2, Gk, Cryab, Atp5mc3, Acox1, Cebpd, Plpbp, Timm8a1, Kank1, Abca2, Kdelr1, Ghdc, Trap1, Stard7, Glod5, Acy1, Dnpep, Urod, Vmp1, Rack1, Nprl2, Dao, Wsb2, Hk1,
Btg2, Mtmr11, Slc38a3, Immt, Stt3b, Tnf, Cpq, Phb2, Abhd17c, Auh, Cnppd1, Cndp1, Mtch2, Tomm34, Psme1, Hspa8, Pex5, Ctsh, C2cd5, Arl2bp, Slc25a25, Glyatl2, Micos10, Ndel1, Ethe1,
Atp6v1f, Nat8f3, Hibadh, Chst10, Vnn1, Cisd1, Ptcd3, Tmem176a, Sars1, Ephx2, Acaa1b, Fxyd2, Kiaa1191, Aadat, Hadhb, Inmt, Popdc2, Ugdh, Pabir1, Sik1, Slc3a1, Irf7, Vegfa, Per1, Ivns1abp,
Capn15, Tfrc, Sdhd, Cd247, Diaph1, Lrp2, Snrpel1, Tagln2, Pecr, Pef1, Cth, Osgin1, Echs1, RGD1564906, Hacl1, Fam180a, Dusp7, Mccc1, Srsf5, Emc10, Guk1, Ptges, Nherf1, Gamt, Tmlhe,
Pnrc1, Dhrs11, Pgam1, Scn4a, Txndc15, Dapk1, Herpud1, G6pc1, Tsc22d2, Ppp1r1a, Folr1, Tmed9, Ftcd, Tacr1, Ndufs7, Rpl10, Dpm2, Mrps23, Rap1gap, Anxa5, Inhbe, Mif, Acadm, Hrg, Faap24,
Esd, Kmt5a, Spp1, Trappc2, Irf2bpl, Rita1, Prrt1, Pyroxd2, Sostdc1, Kmt2e, Anp32e, Atp6v0b, Zfx, Trmt2a, Atp1b1, Trappc13, Snx3, Ammecr1l, Mavs, Banf1, Cxxc5, Mogs, Lypla2, RGD1561181, Cdo1,
Gars1, Cd74, Slc4a4, Derl1, Ahcy, Dpys, Usp2, Tnfsf12, Tmub1, Rwdd4, C1qbp, Pccb, Pdlim4, Sult1c2a, Stradb, Chmp6, Zfp36, Klf9, Rfc1, Myh9, Lama1, Slco1a1, B3GNT1, Slc39a13, Dcn,
Acyp1, Glul, Ppp1r1b, Gclc, Cela1, Cdc42, Ddi2, Akr7a3, Calb1, Tsc22d4, Tmem183a, Loxl1, Ipmk, Ehhadh, Nlgn2, Tsc22d3, Pcca, Smagp, Tprg1l, Skap2, Lgals8, Timm13, Ccr5

Down-regulated or lower (327):
Acsl4 Acsm2 Acta2 Add3 Adi1 Adss2 Afg1l Agxt2 Akr1a1 Amfr Ankrd10 Anpep Apoe Arhgap8 Arl6ip5 Arpc1a Atp5f1a Atp5f1c Atp5f1d Atp5mc1 Atp5mf Atp5pb Atp5po Atp6v1c1 Atp6v1h
Bach1 Bag6 Baz1b Bex3 Bkgd Bri3 Bsg Btf3 C18h18orf32 Calm3 Calml4 Canx Casr Ccdc126 Ccdc59 Cdc50a Ces1c Chpt1 Churc1 Ciao2a Cln6 Clpx Cltrn Cmc1 Cnot2
Cnot8 Col4a5 Col6a3 Commd6 Comt Coprs Cops9 Cox14 Cox7a2l Cox7b Cpsf4 Cpt1a Creg1 Cryz Cstb Ctsd Cul3 Cux1-ps1 Cx3cl1 Cxcl12 Dars1 Dcxr Ddc Defb1 Degs1
Dgkg Dhrs3 Dio1 Dnajc15 Dnttip2 Dph3 Dpp4 Dpp7 Dram2 Dus1l Eef1b2 Egf Ehd1 Eif2s1 Eif5 Enpep Epcam Etfb Ezr Fahd2a Fam120a Fam20c Fbp1 Fbxw5 Fibp
Flna Fmc1 Fmo1 Fth1 Fuom Furin G0s2 Gal Galnt11 Gatad1 Gatm Gc Gdi2 Gemin6 Ggh Glb1 Gnb1 Gnptg Gpx3 Grhpr Grn Grpel1 Gsta2 Gsta3 Gstp1
Hadh Hand1 Hao2 HIST1H4B Hmgb1 Hmgn1 Hnrnpk Hprt1 Hsbp1 Hsd11b2 Hspa5 Hspe1 Iah1 Id2 Igfbp2 Igfbp3 Igfbp5 Igsf11 Ipo7 Isyna1 Itm2c Itpa Khk Kifc1 Klk1b3
Pnp Lamp1 Lamtor3 Ldhb Ldhd LOC103690178 LOC302085 LOC685548 LOC690109 Lrpap1 Lsm10 Lyz2 Me1 Mgmt Mgst1 Mpc1 Mrfap1 Mrpl15 Mrpl16 Mrpl17 Mrpl18 Mrpl28 Mrps35 Mrps7 Msmo1
Msrb1 Mtarc2 Nap1l4 Ncbp1 Ndrg1 Ndufa5 Ndufb7 Ndufs2 Ndufv2 Nedd8 Nf1 Nit1 Npc2 Nrep Nsa2 Nubp1 P4hb Pacsin2 Pah Park7 Parp16 Pck1 Pcyt1a Pdcd6ip Pdia3
Pdzd11 Perp Pgrmc1 Phf21a Plac8 Plec Plekhb2 Pllp Ppa1 Ppp1ca Prc1 Prdx1 Prmt2ip Prodh2 Prph Prpsap2 Prxl2b Psma4 Psma5 Psma6 Psmb3 Psmb4 Psmd4 Psph Pth2r
PTHR1 Ptpn23 Pts Pttg1ip Puf60 Ran Rbbp6 Rbm8a Rdm1 Retsat Rexo2 RGD1565889 Rhog Rida Rnase4 Rnf10 Rpl10a Rpl12 Rpl21 Rpl32 Rpl35a Rpl39 Rps11 Rps15 Rps17
Rps19 Rps20 Rps6 Rpsa Rrm1 Rybp S100a16 S100a4 Sar1b Scoc Scp2 Scrn2 Selenoh Septin4 Sert1 Sertad1 Sesn1 Slc16a1 Slc19a1 Slc22a1 Slc22a18 Slc22a2 Slc25a10 Slc25a4 Slc29a3
Slc2a5 Slc31a2 Slc3a2 Slc44a4 Slc7a7 Slc7a9 Slc9a3 Smad5 Snapin Snw1 Son Sparc Spp2 Sptbn1 Sptlc1 Stmn1 Tbca Tcp1 Tff3 Timm17a Tm9sf2 Tmed10 Tmed2 Tmed7 Tmem126a
Tmem14c Tmem150a Tmem256 Tmpo Tollip Tpcn1 Tpt1 Trappc5 Trim28 Trir Tsc22d1 Tst Tubb4b Txn1 Ubqln1 Ugp2 UGT1A6 Upb1 Uqcc2 Uqcrh Vps29 Washc3 Wfdc2 Xpo1 Xylb
Ythdf3 Zfp469

Set: Clofibrate-130 mg/kg in Corn Oil-Rat-Kidney-3d
